# CPC015 A549 24H-pyrimethamine-10.0

Organism: Homo sapiens
Source: Enrichr library LINCS L1000 Chem Pert
Set type: genes differentially expressed after treatment with a drug or compound
Resource: https://clue.io/

Up-regulated or higher (46):
- ABCA4 (ATP binding cassette subfamily A member 4)
- ABHD5 (abhydrolase domain containing 5, lysophosphatidic acid acyltransferase)
- ACOX1 (acyl-CoA oxidase 1)
- ACTL7A (actin like 7A)
- ADD3 (adducin 3)
- AHNAK (AHNAK nucleoprotein)
- APOOL (apolipoprotein O like)
- ARHGAP19 (Rho GTPase activating protein 19)
- ASF1B (anti-silencing function 1B histone chaperone)
- ATP2A3 (ATPase sarcoplasmic/endoplasmic reticulum Ca2+ transporting 3)
- ATP2C1 (ATPase secretory pathway Ca2+ transporting 1)
- AXIN1 (axin 1)
- BHLHE40 (basic helix-loop-helix family member e40)
- BNIP3 (BCL2 interacting protein 3)
- CASC3 (CASC3 exon junction complex subunit)
- CASQ1 (calsequestrin 1)
- CCDC85B (coiled-coil domain containing 85B)
- CDT1 (chromatin licensing and DNA replication factor 1)
- COLGALT2 (collagen beta(1-O)galactosyltransferase 2)
- COX7B (cytochrome c oxidase subunit 7B)
- CPNE6 (copine 6)
- CPOX (coproporphyrinogen oxidase)
- CREB1 (cAMP responsive element binding protein 1)
- CRY2 (cryptochrome circadian regulator 2)
- DPT (dermatopontin)
- FAM120A (family with sequence similarity 120 member A)
- FBXO21 (F-box protein 21)
- FDFT1 (farnesyl-diphosphate farnesyltransferase 1)
- GAPDH (glyceraldehyde-3-phosphate dehydrogenase)
- IDS (iduronate 2-sulfatase)
- KIF22 (kinesin family member 22)
- LSM14A (LSM14A mRNA processing body assembly factor)
- MAPRE3 (microtubule associated protein RP/EB family member 3)
- MTCL1 (microtubule crosslinking factor 1)
- NRXN3 (neurexin 3)
- PACSIN3 (protein kinase C and casein kinase substrate in neurons 3)
- PPP1R14B (protein phosphatase 1 regulatory inhibitor subunit 14B)
- PRX (periaxin)
- RAB4A (RAB4A, member RAS oncogene family)
- RAC2 (Rac family small GTPase 2)
- RNASEH2A (ribonuclease H2 subunit A)
- RREB1 (ras responsive element binding protein 1)
- SERPINB13 (serpin family B member 13)
- VEGFA (vascular endothelial growth factor A)
- VPS26C (VPS26 endosomal protein sorting factor C)
- ZBTB35 (zinc finger and BTB domain containing 35)

Down-regulated or lower (44):
ABCF1, ART3, ASB1, ASIC2, ASPH, BAD, C2orf72, CALM1, CBS, CD86, CTSE, DAXX, ESR1, ESRRA, EXOG, GALE, GAPDH, GCAT, GFI1B, GNAT1, H2BC5, HK1, HROB, ICAM1, IPO9,
KXD1, MAP2K2, MAPKAPK5, MTMR7, NBR1, NR3C1, NUP93, OXCT1, PIGH, PRAF2, PTK2B, RBM6, RFC2, RPN1, SPX, STAT5B, TIMP2, USP6NL, ZC2HC1C
